Organism: Mus musculus
Source: Enrichr library RNAseq Automatic GEO Signatures Mouse
Set type: genes differentially expressed between conditions of a GEO RNA-seq study

Up-regulated or higher (250):
1500009L16Rik, Abhd4, Abi2, Acoxl, AI182371, Amd2, Angptl2, Anp32e, Anxa1, Arl4d, Art3, Asap1, Asf1b, Ass1, Atg7, Bace2, BC064078, Bcl6, Birc5, Bmal2, Bora, Bst1, Cacna1d, Camk2b, Capg,
Card10, Ccdc28b, Ccl1, Ccna2, Ccnb1, Ccnb2, Ccr1, Ccr2, Cd109, Cd200, Cd40lg, Cd70, Cd72, Cd81, Cd82, Cd83, Cdc20, Cdca3, Cdkn2b, Cdkn3, Cenpa, Cenpp, Cep55, Cfap20dc, Cfap36,
Cfap53, Chd9, Chl1, Chst2, Cip2a, Cisd1, Ckap2, Cks1b, Cks2, Clec2g, Cmtm7, Cnbd2, Cnih2, Crppa, Csf1, Csgalnact1, Csrp1, Ctse, Cxcl10, Dclk1, Dhrs3, Dkkl1, Dmac2l, Dock4, Dynll1,
Dynlrb1, Dynlt1b, Dynlt3, Ect2, Efcab7, Egr2, Eif4ebp1, Emp1, Endod1, Eno2, Epdr1, Erc1, Esm1, Exph5, Fam20c, Fam234a, Fam234b, Fn3krp, Foxm1, Foxp3, Gabarapl1, Gas2l3, Rgs16, Gemin8, Gldc,
Gm10033, Gm15854, Gm16242, Gm18180, Gm28438, Gm6584, Gm6637, Gm6641, Gna14, Gpc1, Gpm6b, Gpsm2, Gstm5, Gstt3, Gucy1a1, Gzma, H2-Q6, H2-Q7, H2az2, H4c18, Hhex, Hmgb2, Hmgb3, Hmgn2, Ica1l,
Ifitm1, Ifitm2, Igfbp7, Il1r2, Il21, Il23r, Il2ra, Inpp4b, Itfg2, Jazf1, Kif14, Kif20a, Kif2c, Klra1, Klra13-ps, Klra4, Klra5, Klra7, Klrb1a, Klrc2, Klrc3, Klre1, Klrg1, Klrh1, Klrk1,
Knstrn, Litaf, Lsm3, Ltb4r1, Ly6a2, Mad2l1, Maf, Mamdc2, Map2k3, Marcksl1, Matk, Me3, Melk, Metrnl, Miga1, Mtfr2, Myb, Napsa, Nck2, Nek2, Nek6, Niban2, Nos1, Nrbp2, Nrgn,
Nrip2, Nrp1, Nudt15, P3h2, Pacsin1, Palm, Pclaf, Pdzk1ip1, Penk, Pimreg, Plk1, Polr2j, Prdx4, Prkca, Psd3, Psen2, Ptger4, Ptprk, Ptprs, Reep2, Rgs8, Rilpl2, Rnf157, Rpa3, Rrm1,
Rtp3, S100a9, Scart1, Scart2, Sdc1, Selenoh, Serpinb1a, Serpinf1, Spp1, Slc25a42, Slc30a3, Slc39a4, Slco4a1, Smim10l1, Smim3, Sostdc1, Spc24, Stau2, Stmn1, Ston2, Tm7sf3, Tmem154, Tmem176b, Tmem181b-ps, Tmem38b,
Tnf, Tnfrsf4, Tnfsf11, Tnfsf14, Tnfsf8, Tnfsf9, Tns2, Tpi1, Tprg1, Traip, Trappc1, Trav12-3, Trav19, Tspan31, Tspan32, Tubb4b, Ubald2, Ube2c, Ucp2, Vax2, Wdfy1, Wnt3, Xlr3b, Ybx1, Zbtb7b

Down-regulated or lower (249):
Abca1, Abi3, Ablim1, Abtb2, Ccr9, Acsm2, Acss1, Adgrg1, Adgrl3, Afp, Ahcyl2, Aicda, Aif1, Als2cl, Amigo2, Arrdc4, As3mt, Atp1b1, Bach2, Bank1, Basp1, BC049715, Bcl2, Bcl2a1a, Blnk,
Boll, Btaf1, Btg2, Btnl5-ps, Calcrl, Camsap2, Cblb, Ccr7, Cd19, Cd244a, Cd74, Cd79a, Cd8b1, Chit1, Chsy1, Ciita, Clec2i, Cnn3, Cnr2, Cpeb2, Cpne8, Cracr2a, Csrnp2, Ctnnd1, Ctsc,
Cttnbp2nl, Cul9, Cxcl16, Cyp2r1, Dapl1, Dennd2d, Dgka, Dnaja4, Drc1, Eng, Enho, Entpd4, Entpd4b, Epb41l3, Eps8, Eps8l1, Erdr1x, Fam120c, Fchsd2, Fcmr, Fes, Fgfbp3, Fgl2, Frmd4a, Gabrr2,
Galnt6, Gas7, Gatm, Gbp10, Gbp11, Gbp2, Gbp4, Gbp6, Gbp9, Gcnt1, Gm10286, Gm11346, Gm11400, Gm12185, Gm12250, Gm16867, Gm26965, Gns, Gpam, Gpld1, Grb7, Gsn, Gtf2i, H2-Aa, H2-DMb2,
H2-Oa, H2-Ob, Hlcs, Hs1bp3, Ide, Ifi208, Ifi47, Ifngr2, Igfbp4, Iglc3, Igtp, Iigp1, Ikzf2, Ikzf3, Il6ra, Il6st, Il7r, Insrr, Irf1, Irs2, Itga7, Itgae, Itgam, Jak1, Kif5c,
Klf3, Klra3, Klrb1b, Klrb1c, Krtcap3, Lad1, Las1l, Lef1, Lgmn, Lpin1, Lrrk1, Ly6d, Ly86, Map3k5, Mctp2, Mgst2, Mid1, Ms4a1, mt-Nd3, Mturn, Mybbp1a, Mylip, Myof, Ncf1, Neb,
Nnt, Myc, Nr1h3, Nsg2, Nxnl1, Ociad2, Id3, Padi2, Patj, Pdcd1, Pde2a, Pdk1, Per2, Perp, Phf13, Pik3cd, Pipox, Pitpnc1, Pltp, Pnpla7, Pnrc1, Pou6f1, Ppcdc, Ppm1f, Prpf40b,
Prr5l, Ptk2b, Rab3il1, Rab3ip, Rapgef4, Rapgef6, Rasa3, Rcan3, Rcn3, Rflnb, Ripor2, Rnase6, Rnf122, Rras2, Sacs, Samhd1, Cd36, Scd1, Scml4, Sec24a, Selenop, Sell, Serpina3f, Serpina3g, Spic,
Serpini1, Sgk3, Sidt1, Siglecg, Sipa1l2, Slc12a7, Slc16a11, Slc16a5, Slc27a4, Slc40a1, Slc60a2b, Slc6a19, Smad1, Smurf2, Snapc4, Socs3, Sp4, Spib, Srpk3, Ssh2, Stat1, Stx2, Swap70, Syk, Sytl2,
Tasor2, Tcp11l2, Tdrp, Tgm2, Tgtp1, Tmcc3, Tmem221, Tox2, Trav16n, Trbv1, Trbv12-1, Trbv16, Trbv3, Treml2, Trim30c, Txk, Ubd, Usp14, Uspl1, Utp14a, Vipr1, Vps37b, Zdhhc1, Zfp275

Gene set: Tox Reinforces Longevity Exhausted GSE131643 1
Study: GSE131643
